Gene list: LJP008 A549 24H-mitoxantrone-10
Species: Homo sapiens
Database: Enrichr library LINCS L1000 Chem Pert
Set type: genes differentially expressed after treatment with a drug or compound
Resource: https://clue.io/

Up-regulated or higher (129):
- HLA-B (major histocompatibility complex, class I, B)
- TRIM29 (tripartite motif containing 29)
- ATF3 (activating transcription factor 3)
- GADD45A (growth arrest and DNA damage inducible alpha)
- EIF1AY (eukaryotic translation initiation factor 1A Y-linked)
- TIMM22 (translocase of inner mitochondrial membrane 22)
- HLA-A (major histocompatibility complex, class I, A)
- GPX3 (glutathione peroxidase 3)
- CES2 (carboxylesterase 2)
- MT1E (metallothionein 1E)
- INPP1 (inositol polyphosphate-1-phosphatase)
- INHBA (inhibin subunit beta A)
- CCNG2 (cyclin G2)
- RAD51C (RAD51 paralog C)
- NCAM1 (neural cell adhesion molecule 1)
- TMT1A (thiol methyltransferase 1A)
- UCP2 (uncoupling protein 2)
- SCPEP1 (serine carboxypeptidase 1)
- TXNIP (thioredoxin interacting protein)
- PERP (p53 apoptosis effector related to PMP22)
- PTGER4 (prostaglandin E receptor 4)
- ZNF331 (zinc finger protein 331)
- FOXO4 (forkhead box O4)
- CXCR4 (C-X-C motif chemokine receptor 4)
- EGR1 (early growth response 1)
- RALGDS (ral guanine nucleotide dissociation stimulator)
- STC2 (stanniocalcin 2)
- FAS (Fas cell surface death receptor)
- PPL (periplakin)
- ACKR3 (atypical chemokine receptor 3)
- SLC1A1 (solute carrier family 1 member 1)
- AHSG (alpha 2-HS glycoprotein)
- HLA-C (major histocompatibility complex, class I, C)
- SERPINE1 (serpin family E member 1)
- CITED2 (Cbp/p300 interacting transactivator with ED-rich tail 2)
- ADAMTS5 (ADAM metallopeptidase with thrombospondin type 1 motif 5)
- DDX3Y (DEAD-box helicase 3 Y-linked)
- ICAM1 (intercellular adhesion molecule 1)
- STC1 (stanniocalcin 1)
- HLA-G (major histocompatibility complex, class I, G)
- NCF2 (neutrophil cytosolic factor 2)
- CES1 (carboxylesterase 1)
- G0S2 (G0/G1 switch 2)
- ANPEP (alanyl aminopeptidase, membrane)
- DUSP2 (dual specificity phosphatase 2)
- H1-2 (H1.2 linker histone, cluster member)
- TP53I3 (tumor protein p53 inducible protein 3)
- CXADR (CXADR cell adhesion molecule)
- ABAT (4-aminobutyrate aminotransferase)
- P4HA2 (prolyl 4-hydroxylase subunit alpha 2)
- MIR22HG (MIR22 host gene)
- CD74 (CD74 molecule)
- AREG (amphiregulin)
- NGRN (neugrin, neurite outgrowth associated)
- BTG3 (BTG anti-proliferation factor 3)
- BLCAP (BLCAP apoptosis inducing factor)
- BTG2 (BTG anti-proliferation factor 2)
- FUCA1 (alpha-L-fucosidase 1)
- TRIM22 (tripartite motif containing 22)
- COL11A1 (collagen type XI alpha 1 chain)
- KRT20 (keratin 20)
- APOB (apolipoprotein B)
- FOS (Fos proto-oncogene, AP-1 transcription factor subunit)
- GRN (granulin precursor)
- PRDX2 (peroxiredoxin 2)
- LGALS3 (galectin 3)
- DHRS2 (dehydrogenase/reductase 2)
- SYNE3 (spectrin repeat containing nuclear envelope family member 3)
- NR4A2 (nuclear receptor subfamily 4 group A member 2)
- KRT17 (keratin 17)
- IL6 (interleukin 6)
- SELENOP (selenoprotein P)
- SNAI2 (snail family transcriptional repressor 2)
- ASS1 (argininosuccinate synthase 1)
- FAM107A (family with sequence similarity 107 member A)
- KIZ (kizuna centrosomal protein)
- CBR3 (carbonyl reductase 3)
- CCL4 (C-C motif chemokine ligand 4)
- TSPAN7 (tetraspanin 7)
- HLA-F (major histocompatibility complex, class I, F)
- TENT5A (terminal nucleotidyltransferase 5A)
- IL1B (interleukin 1 beta)
- GPR183 (G protein-coupled receptor 183)
- FST (follistatin)
- SPRY1 (sprouty RTK signaling antagonist 1)
- GSTM3 (glutathione S-transferase mu 3)
- ZMAT3 (zinc finger matrin-type 3)
- CEBPA (CCAAT enhancer binding protein alpha)
- C2CD2L (C2CD2 like)
- SFN (stratifin)
- CDKN1A (cyclin dependent kinase inhibitor 1A)
- TSC22D3 (TSC22 domain family member 3)
- DUSP14 (dual specificity phosphatase 14)
- ZNF91 (zinc finger protein 91)
- C14orf132 (chromosome 14 open reading frame 132)
- ADAMTS1 (ADAM metallopeptidase with thrombospondin type 1 motif 1)
- HTRA1 (HtrA serine peptidase 1)
- VDR (vitamin D receptor)
- CD52 (CD52 molecule)
- CD9 (CD9 molecule)
- PMAIP1 (phorbol-12-myristate-13-acetate-induced protein 1)
- BEX4 (brain expressed X-linked 4)
- TIGAR (TP53 induced glycolysis regulatory phosphatase)
- HLA-E (major histocompatibility complex, class I, E)
- TBX2 (T-box transcription factor 2)
- GAS1 (growth arrest specific 1)
- GATA3 (GATA binding protein 3)
- CXCL13 (C-X-C motif chemokine ligand 13)
- EGR2 (early growth response 2)
- CADM1 (cell adhesion molecule 1)
- ZDHHC11 (zDHHC palmitoyltransferase 11)
- IER5 (immediate early response 5)
- RPS27L (ribosomal protein S27 like)
- POSTN (periostin)
- PYCARD (PYD and CARD domain containing)
- CLIC5 (CLIC family member 5)
- PEG3 (paternally expressed 3)
- BRD2 (bromodomain containing 2)
- FBP1 (fructose-bisphosphatase 1)
- TAP1 (transporter 1, ATP binding cassette subfamily B member)
- GOLGA8A (golgin A8 family member A)
- GAS6 (growth arrest specific 6)
- H2BC12 (H2B clustered histone 12)
- PRSS21 (serine protease 21)
- FOSB (FosB proto-oncogene, AP-1 transcription factor subunit)
- KRT5 (keratin 5)
- IFITM1 (interferon induced transmembrane protein 1)
- FZD6 (frizzled class receptor 6)
- JUNB (JunB proto-oncogene, AP-1 transcription factor subunit)

Down-regulated or lower (93):
- IARS1 (isoleucyl-tRNA synthetase 1)
- RBM25 (RNA binding motif protein 25)
- ITGA6 (integrin subunit alpha 6)
- AMD1 (adenosylmethionine decarboxylase 1)
- PRDX1 (peroxiredoxin 1)
- KIF14 (kinesin family member 14)
- ANXA1 (annexin A1)
- DLGAP5 (DLG associated protein 5)
- USP7 (ubiquitin specific peptidase 7)
- UCHL1 (ubiquitin C-terminal hydrolase L1)
- BRCA1 (BRCA1 DNA repair associated)
- LAPTM4B (lysosomal protein transmembrane 4 beta)
- TESC (tescalcin)
- UBE3C (ubiquitin protein ligase E3C)
- ECT2 (epithelial cell transforming 2)
- NRIP1 (nuclear receptor interacting protein 1)
- JCHAIN (joining chain of multimeric IgA and IgM)
- AKR1C3 (aldo-keto reductase family 1 member C3)
- PYCR1 (pyrroline-5-carboxylate reductase 1)
- PRKDC (protein kinase, DNA-activated, catalytic subunit)
- CDC25B (cell division cycle 25B)
- SUPT16H (SPT16 homolog, facilitates chromatin remodeling subunit)
- PDLIM5 (PDZ and LIM domain 5)
- LPAR1 (lysophosphatidic acid receptor 1)
- CIT (citron rho-interacting serine/threonine kinase)
- TGM2 (transglutaminase 2)
- SYT1 (synaptotagmin 1)
- ID1 (inhibitor of DNA binding 1)
- CENPF (centromere protein F)
- MTUS1 (microtubule associated scaffold protein 1)
- CXCL5 (C-X-C motif chemokine ligand 5)
- MELK (maternal embryonic leucine zipper kinase)
- SPTBN1 (spectrin beta, non-erythrocytic 1)
- TOP2A (DNA topoisomerase II alpha)
- SMAD1 (SMAD family member 1)
- PDS5A (PDS5 cohesin associated factor A)
- TTK (TTK protein kinase)
- PARP2 (poly(ADP-ribose) polymerase 2)
- DCK (deoxycytidine kinase)
- ENO1 (enolase 1)
- TBL1XR1 (TBL1X/Y related 1)
- MCM3 (minichromosome maintenance complex component 3)
- STEAP1 (STEAP family member 1)
- ABCC4 (ATP binding cassette subfamily C member 4 (PEL blood group))
- PSMG1 (proteasome assembly chaperone 1)
- TM4SF1 (transmembrane 4 L six family member 1)
- NR2F2 (nuclear receptor subfamily 2 group F member 2)
- POLE2 (DNA polymerase epsilon 2, accessory subunit)
- ERBIN (erbb2 interacting protein)
- PRKACB (protein kinase cAMP-activated catalytic subunit beta)
- PRSS2 (serine protease 2)
- XPO1 (exportin 1)
- CYP1B1 (cytochrome P450 family 1 subfamily B member 1)
- TSPYL5 (TSPY like 5)
- NBN (nibrin)
- FGG (fibrinogen gamma chain)
- FGB (fibrinogen beta chain)
- ALDH3A1 (aldehyde dehydrogenase 3 family member A1)
- ADGRG6 (adhesion G protein-coupled receptor G6)
- AARS1 (alanyl-tRNA synthetase 1)
- IMPA2 (inositol monophosphatase 2)
- TCIM (transcriptional and immune response regulator)
- AKR1C1 (aldo-keto reductase family 1 member C1)
- PCDH9 (protocadherin 9)
- SLC35F2 (solute carrier family 35 member F2)
- DPYSL2 (dihydropyrimidinase like 2)
- AKR1C2 (aldo-keto reductase family 1 member C2)
- TCN1 (transcobalamin 1)
- DHRS3 (dehydrogenase/reductase 3)
- PBK (PDZ binding kinase)
- ALDH1A1 (aldehyde dehydrogenase 1 family member A1)
- MMP7 (matrix metallopeptidase 7)
- STAG2 (STAG2 cohesin complex component)
- LYPLA1 (lysophospholipase 1)
- CLPTM1 (CLPTM1 regulator of GABA type A receptor forward trafficking)
- KIF11 (kinesin family member 11)
- PLK1 (polo like kinase 1)
- CCNA2 (cyclin A2)
- PGC (progastricsin)
- CEACAM6 (CEA cell adhesion molecule 6)
- NME4 (NME/NM23 nucleoside diphosphate kinase 4)
- CLTC (clathrin heavy chain)
- AKR1B10 (aldo-keto reductase family 1 member B10)
- ASPM (assembly factor for spindle microtubules)
- CSE1L (chromosome segregation 1 like)
- MID1 (midline 1)
- MALL (mal, T cell differentiation protein like)
- PGD (phosphogluconate dehydrogenase)
- NLRP2 (NLR family pyrin domain containing 2)
- MRPL12 (mitochondrial ribosomal protein L12)
- CDK19 (cyclin dependent kinase 19)
- LBR (lamin B receptor)
- TLR4 (toll like receptor 4)
